Gene list: LJP009 A375 24H-vorinostat-10
Species: Homo sapiens
Database: Enrichr library LINCS L1000 Chem Pert
Set type: genes differentially expressed after treatment with a drug or compound
Resource: https://clue.io/

Up-regulated or higher (182):
BIRC3, ABCF3, RETREG1, GSTA4, DEFB1, MLF1, CETN2, CCN2, NOTCH2, PRPF4, EZR, IFT57, IDI1, CITED2, NHERF1, MAN1A1, ENPP4, ARHGAP29, SH3GLB2, FADS1, CD47, MSMO1, DRC9, ADIRF, CYP51A1,
ALDOC, CREG1, NDRG1, HIP1R, MGST3, HSPA4L, AMDHD2, CLU, CDKN1C, UCHL1, THBD, PRKAR2B, MAN2B1, CCN1, PSAP, PLS1, SLC35A3, BTG2, MAGEB2, MAOB, TPSAB1, UCP2, FUCA1, SQSTM1, NEU1,
FDFT1, KRT19, MMP3, GPX3, EFNB2, CEACAM6, ID2, NRDC, SQLE, JUND, MMP1, TPD52, LDLR, NSDHL, IFI30, H2BC5, BBOX1, PLA2G15, CAV2, TPSB2, AKR1C1, HOOK2, POR, HMGCS1, SKIC2,
COXFA4L2, CFD, DNAJB1, TPD52L1, CYBB, SLC25A4, FXYD2, PLAAT3, CYB5R1, SYNGR2, TM7SF2, LSS, NQO1, OLFM1, DHCR24, LGR4, LTBP1, ACLY, ATF3, H4C8, CX3CR1, CD55, MICA, CYP1B1, TMEM135,
POLG2, ME1, REEP1, ASMTL, ATP6V1D, SHTN1, RAB9A, RRAD, IKZF1, WIPF2, PBXIP1, SC5D, DHCR7, AKR1B10, SCG2, H1-2, SUSD4, LGMN, SERPINB1, CHMP1B, PCDH9, TTC39A, SLC3A1, DMTF1, LIPA,
DUSP1, FDPS, ZFP36, CDKN1A, NEAT1, FADS3, NPY, RBKS, ERG28, RGS2, TCTA, PEG10, LCN2, SPINT2, EPHX1, TRIB2, NPC1, RHOB, ENAH, CLDN3, PLK2, RRAGD, WDTC1, HSPB8, AKR1A1,
ARHGAP4, DNAJC6, INSIG1, SULT1C2, NPC2, BLVRB, TAX1BP1, ABHD11, KIF2C, KYNU, PIK3R4, CD24, GET1, SCD, HMOX1, NAGK, NFIL3, DUSP5, CSF1R, JUNB, TBC1D9, H2AC6, CLGN, HSPA1A, MAPT,
CARMIL1, AKR1C3, SRD5A1, AOX1, AKAP12, TYROBP, NOSIP

Down-regulated or lower (155):
RGS1 SORBS2 NID1 AKT1 HMMR AUTS2 FKBP11 TYMS COL3A1 ADAM8 MICALL1 TGFB1I1 ERBB3 COL4A6 BACE2 ANP32B GRIA2 ATP2A2 RGCC COL6A1 CEP57 SPRY2 MELK IFITM3 SMC2
DCTD TSPAN4 PDLIM1 HSPA8 PBK TLE4 PLK1 IFITM1 CCNA2 TNPO1 COL4A1 IGFBP7 VIM GYPC FBN2 DDX3Y SMC4 TFDP1 PCLAF NFIB KIF20A TP53 HLA-DPA1 CCNB1 PTX3
KIF11 ITPKB MAFF TM4SF1 FXN NETO2 AQP3 FOSL1 GABRP UBA2 OBSL1 MSLN FZD10 ALDH5A1 LPL RFTN1 PSMB8 SLC2A10 CEACAM1 MLLT11 KRT5 LGALS3BP CCNB2 UBE2C NREP
COL9A3 IDO1 CYTIP RRM2 LDHB SLC5A3 NUSAP1 CTDSPL CDK1 TOP2A SORBS3 SEPTIN9 ENPP2 GNAS TLCD3A PPIB CXCL14 ZMYND11 SPARC BIRC5 RAMP1 HMGA2 SUCLG2 MPO ACAA1
ZWINT SERPINH1 ZNF512B TNS3 NSMAF TGFBI DPYSL3 SLC16A1 SCRN1 MUC16 FXYD5 NCOR1 COL4A2 GAD1 KRT14 LY6E TMPO STMN1 MUC5B BCHE NES PLAT HMGB2 LYPLA1 TIMP3
S100A2 POLE2 TLR4 MRPL15 IFI16 DKK3 EIF1AY HOXB7 FOXM1 LAMB1 KLF9 CTSH CDK2AP1 CKAP2 FABP5 VCAN DEK CCND2 PLP1 MAD2L1 SFRP1 ITGB5 TPX2 MIA FST
HOPX H2AZ1 GGH PGM1 HOXA10
